Organism: Homo sapiens
Source: Harmonizome dataset LINCS L1000 CMAP Chemical Perturbation Consensus Signatures
Set type: small molecule perturbation
Association: gene-small molecule associations by differential expression of gene following small molecule perturbation
Measurement: gene expression by L1000 assay

Increased expression (273):
HSP90B2P, ITGB5, STK25, CBR1, DCT, CAPN10, CCR1, SV2B, TPD52, EXT1, SDCBP, PPFIA2, MS4A6A, CD14, BMPR2, SLC7A7, NSUN5, SERHL2, PMEL, KATNIP, CD4, API5, CAMKV, PTMA, STX1A,
GPR37, INA, EFHD1, SUN1, ALDH1L1, BMX, IMMT, TTN, SPANXD, SEC24B, TTLL4, IFT88, GABRB1, SP100, SSB, CEP55, SLC29A2, HMGB1, NAXD, TFAP2A, PEX1, LRRC8D, MAFB, GLOD4, FAM184A,
SLC45A2, HRK, N4BP2L2, RPGR, IFNA21, PILRA, SOX10, RIPK4, SLC6A1, PRODH, PDS5B, CD163, GPSM3, PTPRT, SF3B1, THAP4, SEC62, KRT81, PRELID3B, PRDM13, ADAM20, AKAP9, XAF1, CBFA2T2, MAT1A,
DNAH6, SLC2A10, SEPTIN2, SLC11A1, ETS2, TBC1D1, NXF2, RIC3, DSG2, SLC16A6, MUS81, SIM2, GABRA4, MYOC, ELOVL2, RPS6KA6, MTMR11, ZNF638, SUPT20H, TMCO6, NDST3, SYPL1, MTMR6, CD1D, PDLIM3,
USP13, LPP, TYR, MGP, ZIM2, PRKG2, SDHC, SCN2A, KCNA3, RBFOX2, WASF3, HABP2, ACTG2, LAD1, CXCR5, PIK3C2G, CREB1, GHRH, CCNP, CYP2D7, CENPF, PILRB, N4BP2L1, DRC4, ACTR3B,
RAB3D, PSMD1, CCT8, ERBIN, CELSR1, HIPK2, CSNK1A1, SYMPK, H1-3, EPHB4, TELO2, CAMK2B, TM4SF4, LENEP, HSP90AA1, TECTA, MMP11, CCNO, SLC6A15, GSTM1, EVI2A, NR0B1, CYP4F11, NSUN5P1, PCNP,
TAF1C, GNG3, H1-4, SPG21, SERPINB2, STX16, DDX18, PICALM, NUP62, GPR31, KCNIP1, SLC38A1, ART1, SDC3, HPCAL4, LARP7, CBS, PPP1R7, ENO3, CUL1, SERPINB5, ILKAP, CNOT6, SYN1, NIPBL,
FARP2, SCD5, ZNF33B, SLC12A5, ARHGEF9, ANKRD36, NDUFS1, RAD54L2, ATP2B2, EREG, MFF, RNASE6, MLANA, LRTM1, SRGN, MAPK8, ANP32E, RFC3, APOBEC1, ROPN1B, LDB3, IER5, PDXDC1, PTPRK, SH3BP4,
ABCA4, NCKAP1L, DGKQ, FBXO41, NAMPT, AKAP1, ANKMY1, PROP1, CPNE7, EPHB6, ARL6IP5, KMO, ZC3H13, APBB3, FOXN2, NEAT1, PCLO, ZBED4, DISC1, GGA2, CRYL1, CYB5R4, ELF1, DUSP11, FZD6,
SIRPA, SMC4, RNF185, RSRC1, MC4R, GABRA5, FAM76A, SENP6, COPS8, ABCC8, PPP1R17, NFE2L3, DNAL4, HSF1, ABCB8, ERBB4, SS18L1, ENTPD1, CPVL, HRH3, TMED9, IFNA4, CLEC4M, CUL3, COBL,
PPWD1, GJA1, CD40LG, ANKH, PAQR4, TEDC2, CCT3, TBL1XR1, CEP250, RUBCNL, JAK3, ANGPTL3, CGREF1, GABRA1, TPR, GATM, VTCN1, SHTN1, HPS5, IFI16, CBX1, NAGA, PMPCB

Decreased expression (293):
MAPK13, TBXA2R, LAMA3, TRH, BAG5, BDKRB1, GP5, CCL2, CD177, MAP1LC3C, PJA1, DDX52, PLCXD1, HDAC4, ABHD14A, MAP2K5, AIPL1, TXK, ZNF197, SHB, KCNK10, SLC30A10, IL3RA, ADRA2A, SLC2A1,
USP46, TAS2R9, ZNF639, LAMA2, POGLUT1, SIK2, STXBP2, SART3, TPH1, PIH1D1, ADAMTSL2, IL26, RUNX1, PSPH, CCDC28B, ATG101, GLRX5, EBF2, LYRM1, IL21R, SLCO4C1, TNIP2, DENND2D, SYNE3, GYPE,
DRAM1, OPA3, CRYGB, MEOX2, BPNT1, ZBED2, HSPB8, HERC3, ASPSCR1, PPP2R2B, HOMER2, TLK2, NYX, TRMT61A, HARS1, METTL2B, MAGEB3, ZNF157, PLLP, PRF1, ANOS1, SEC61A2, TMEM165, FBXO22, VPS4A,
SPAG7, ACSL5, FGF3, DHRS7B, ANO10, OR3A2, CPB1, AKIRIN1, LUZP1, TRIM58, TPSAB1, PKNOX1, FLT3, PAPPA2, SLC35F5, TGM1, BRINP2, HEG1, TTLL5, HUNK, TNFSF14, RNF125, CSF3, DRC8, POP5,
ZNF132, ZNF506, TGFBR3, PTBP1, RGL1, TNN, CD244, SUOX, SRPRA, GDAP2, IL18R1, NKG7, UST, CRIP1, NEU2, STK32B, PDGFD, PPP1R11, MCF2L2, RASAL2, SLC61A1, VSIG10, TBX4, GUCY1A2, POLR3B,
KRT3, MATN3, BEND5, SLC10A3, PHTF1, DIABLO, CDCA4, PPP3CC, MCUR1, OR2B2, LIMA1, DEFB4A, PNMT, C11orf21, TMEM115, DNAJC16, STAP2, IRF1, LY6G6C, PDCL, SNRPB, KLK12, DYNC2LI1, DSC2, HIGD1B,
DDOST, PIGG, YOD1, RBM17, CLCN5, VPS50, ATP6V0A2, KCNK3, FABP3, SCGB1D1, EPB42, C1orf56, ZNF423, BATF3, VGLL3, P2RY14, GYPA, PDCD2, EXOSC1, ADRA2C, POLH, GP2, DUSP14, DAD1, TAS2R16,
VEGFC, ADAMTS2, OTOR, GID4, ZG16, TCTN1, SMIM7, LSM2, ALDH1A3, ASXL1, PKD1L1-AS1, ARL2, RNF17, TSLIG3A, ZNF493, TBC1D2B, NUDT4, SMIM2, PI4K2A, GPC3, BCAS1, SOCS5, PIWIL2, PLAGL2, CDH22,
LEP, KRT12, EML1, KNL1, PSMD7, GPR32, UPK3A, GZMH, PLS1, S1PR2, ZSCAN5A, CXCR4, FBLN5, EPS15L1, ZNF410, UTS2, CH25H, CEP295, QTMAN, CDKAL1, TBKBP1, ZNF362, STX18, SCN11A, NMB,
CST7, NCR1, NAT1, IFNAR2, NME8, DHRS3, MEOX1, MS4A12, FBLN2, TUBGCP4, ALOX12B, AOC3, ABHD5, IMPG1, GINS3, ATOX1, GATC, KERA, DCAF13, UPK1A, SMARCD1, CD160, EXO5, SVEP1, TBP,
TGFB3, TNS1, GRIK4, FAM3A, MTERF3, CRACDL, RAB8A, ADGRF1, TNFRSF9, FZD1, MPI, PXDC1, MFAP4, PPP1R12B, ITIH5, MUC1, BMP2, PRKCQ, CEP43, LAMC2, WDR48, ANKRD53, CD248, SLC13A1, KITLG,
NOX5, SERPINB13, STEAP4, SFPQ, UBL4A, COX6A1, GPX7, KRT37, TRO, ZNF592, CCNJL, CRHR1, EVA1B, STIP1, RIC8B, CT62, KLF1, MBD5

Set: BRD-K78315404
